Organism: Homo sapiens
Source: Harmonizome dataset Tahoe Therapeutics Tahoe 100M Perturbation Atlas
Set type: drug perturbation
Association: gene-drug perturbation associations by differential expression of gene following drug perturbation
Measurement: gene expression by RNA-seq

Increased expression (100):
- ACTG1 (actin gamma 1)
- EEF2 (eukaryotic translation elongation factor 2)
- HSP90AB1 (heat shock protein 90 alpha family class B member 1)
- HNRNPA2B1 (heterogeneous nuclear ribonucleoprotein A2/B1)
- RRM2 (ribonucleotide reductase regulatory subunit M2)
- YAP1 (Yes1 associated transcriptional regulator)
- HNRNPA1 (heterogeneous nuclear ribonucleoprotein A1)
- LOC112694756 (uncharaterized LOC112694756)
- HSPA8 (heat shock protein family A (Hsp70) member 8)
- HMGA2 (high mobility group AT-hook 2)
- HSPA9 (heat shock protein family A (Hsp70) member 9)
- TPI1 (triosephosphate isomerase 1)
- YBX3 (Y-box binding protein 3)
- ASPH (aspartate beta-hydroxylase)
- PDE4D (phosphodiesterase 4D)
- RPL3 (ribosomal protein L3)
- HIVEP2 (HIVEP zinc finger 2)
- NONO (non-POU domain containing octamer binding)
- MYH9 (myosin heavy chain 9)
- MKI67 (marker of proliferation Ki-67)
- SCD (stearoyl-CoA desaturase)
- SRRM2 (serine/arginine repetitive matrix 2)
- NUMA1 (nuclear mitotic apparatus protein 1)
- DST (dystonin)
- EGR1 (early growth response 1)
- CALR (calreticulin)
- HUWE1 (HECT, UBA and WWE domain containing E3 ubiquitin protein ligase 1)
- LDHA (lactate dehydrogenase A)
- UAP1 (UDP-N-acetylglucosamine pyrophosphorylase 1)
- DOCK1 (dedicator of cytokinesis 1)
- ADIPOR2 (adiponectin receptor 2)
- TPM3 (tropomyosin 3)
- HSP90B1 (heat shock protein 90 beta family member 1)
- PDCD6 (programmed cell death 6)
- EEF1G (eukaryotic translation elongation factor 1 gamma)
- KMT2D (lysine methyltransferase 2D)
- DYNC1H1 (dynein cytoplasmic 1 heavy chain 1)
- TPT1 (tumor protein, translationally-controlled 1)
- MACF1 (microtubule actin crosslinking factor 1)
- STIP1 (stress induced phosphoprotein 1)
- RPL37 (ribosomal protein L37)
- PPP6R3 (protein phosphatase 6 regulatory subunit 3)
- AGAP1 (ArfGAP with GTPase domain, ankyrin repeat and PH domain 1)
- ANKRD11 (ankyrin repeat domain 11)
- BRD2 (bromodomain containing 2)
- INTS6 (integrator complex subunit 6)
- SET (SET nuclear proto-oncogene)
- ERC1 (ELKS/RAB6-interacting/CAST family member 1)
- CCN2 (cellular communication network factor 2)
- NCAPD2 (non-SMC condensin I complex subunit D2)
- DBN1 (drebrin 1)
- TMSB10 (thymosin beta 10)
- SMC1A (structural maintenance of chromosomes 1A)
- FUS (FUS DNA/RNA binding protein)
- PRDX1 (peroxiredoxin 1)
- CEP250 (centrosomal protein 250)
- LPP (LIM domain containing preferred translocation partner in lipoma)
- XPOT (exportin for tRNA)
- CAP1 (cyclase associated actin cytoskeleton regulatory protein 1)
- AKAP12 (A-kinase anchoring protein 12)
- HNRNPH1 (heterogeneous nuclear ribonucleoprotein H1)
- CMIP (c-Maf inducing protein)
- CAVIN1 (caveolae associated protein 1)
- FKBP4 (FKBP prolyl isomerase 4)
- PLEC (plectin)
- ARHGEF10 (Rho guanine nucleotide exchange factor 10)
- UBR4 (ubiquitin protein ligase E3 component n-recognin 4)
- CPNE1 (copine 1)
- NLGN1 (neuroligin 1)
- HSP90AA1 (heat shock protein 90 alpha family class A member 1)
- FLNA (filamin A)
- ARID1A (AT-rich interaction domain 1A)
- APLP2 (amyloid beta precursor like protein 2)
- PITPNC1 (phosphatidylinositol transfer protein cytoplasmic 1)
- SFPQ (splicing factor proline and glutamine rich)
- TUBA1B (tubulin alpha 1b)
- TUBA1C (tubulin alpha 1c)
- SPTBN1 (spectrin beta, non-erythrocytic 1)
- SETX (senataxin)
- RALY (RALY heterogeneous nuclear ribonucleoprotein)
- PRRC2A (proline rich coiled-coil 2A)
- HLA-B (major histocompatibility complex, class I, B)
- VPS72 (vacuolar protein sorting 72 homolog)
- EZR (ezrin)
- NR4A1 (nuclear receptor subfamily 4 group A member 1)
- WNK1 (WNK lysine deficient protein kinase 1)
- MYL6 (myosin light chain 6)
- NFE2L1 (NFE2 like bZIP transcription factor 1)
- MARCHF4 (membrane associated ring-CH-type finger 4)
- HNRNPU (heterogeneous nuclear ribonucleoprotein U)
- SON (SON DNA and RNA binding protein)
- ASXL2 (ASXL transcriptional regulator 2)
- YBX1 (Y-box binding protein 1)
- MAD1L1 (mitotic arrest deficient 1 like 1)
- RAB7A (RAB7A, member RAS oncogene family)
- RPL35A (ribosomal protein L35a)
- ATP11A (ATPase phospholipid transporting 11A)
- TPM4 (tropomyosin 4)
- AFF4 (ALF transcription elongation factor 4)
- DENND5A (DENN domain containing 5A)

Decreased expression (100):
GAPDH, MMP12, ANKRD12, HMGA1, SEMA3A, ZBTB20, DPYD, ROBO2, BCHE, LRRTM4, CXADR, HSPB1, SMURF2, CLDN1, SLC38A2, VMP1, MGAT4C, BIRC6, TMEM123, NUCKS1, VIM, AREG, NEK7, SLC2A3, SYT1,
KLHL24, MAP4, ITGBL1, RPL8, DKK1, RPL32, SMCHD1, ATP5F1B, HSPD1, RASAL2, PABPC1, LRPPRC, USP34, MED13L, TAF1D, CARD16, PUM2, TENM3, NIPSNAP2, SRRM1, BIRC2, PCNP, NF1, RAB1A, PDK4,
ARL6IP1, RBM25, ERBB4, PIK3CA, ARHGAP12, ZNF292, EDN1, ZFR, CDK6, TMEM131, CDK17, PNISR, THOC2, EHBP1, SBF2, H1-0, CD2AP, BCAS3, CPOX, FBXL20, TAS2R14, XPO1, ANKRD28, PFN1, AP3S1,
MKLN1, AP3B1, HMGB1, NR5A2, MAP4K3, SETD5, NPEPPS, RPS15, RPL12, CCNI, THOC1, ECT2, CNOT2, R3HDM1, PARD3, PRKCI, TFG, CBX3, EPHA6, GARS1, DHX36, WDPCP, KLF6, TASOR2, RAP1GDS1

Gene list: Riluzole hydrochloride_A-427
Riluzole hydrochloride perturbation in A-427 cell line (Tahoe Therapeutics)
